# AA-67-TF79_0.01uM

Organism: Homo sapiens
Source: Harmonizome dataset NIBR DRUG-seq U2OS MoA Box Gene Expression Profiles
Set type: drug perturbation
Association: gene-drug perturbation associations by differential expression of gene following drug perturbation
Measurement: gene expression by RNA-seq

Dose=0.01uM, Warfarin, Vitamin K Epoxide Reductase (VKER, VKOR) Inhibitors targeting VKORC1 (Novartis, 54678486)

Increased expression (61):
RPL32, SRP14, PPDPF, CKLF, CST3, BUD31, EIF5AL1, CKLF-CMTM1, RPS5, LGALS1, MVP, C19orf33, UBB, MFGE8, GAPDH, VAMP5, BSG, COX6B1, HSPB1, EIF3G, RPS18, MYL6, SSNA1, RPLP0, RABAC1,
MICOS13, NAA10, NLGN3, RPL37A, TPM2, RPS15, RAMP3, SNRPB, RPL31, CDC20, PHPT1, CTSA, POLR2I, KRT17, INTS11, NDUFV3, SNRPD2, POLR2L, XAGE1A, RPLP2, TECR, CD81, PSMC3, RPS21, TMEM109,
NDUFS7, LSR, COX8A, RPS29, RPL18, UQCR11, RPS9, PLEC, TNNI3, WNK2, FBXW5

Decreased expression (101):
- STK40 (serine/threonine kinase 40)
- ANKRD40 (ankyrin repeat domain 40)
- FAAP24 (FA core complex associated protein 24)
- PBRM1 (polybromo 1)
- SCAF4 (SR-related CTD associated factor 4)
- KCNH8 (potassium voltage-gated channel subfamily H member 8)
- RAB21 (RAB21, member RAS oncogene family)
- AMFR (autocrine motility factor receptor)
- DDX18 (DEAD-box helicase 18)
- IRS1 (insulin receptor substrate 1)
- TMEM50B (transmembrane protein 50B)
- GDNF (glial cell derived neurotrophic factor)
- GDI1 (GDP dissociation inhibitor 1)
- TPT1 (tumor protein, translationally-controlled 1)
- ZNF281 (zinc finger protein 281)
- CDK2AP1 (cyclin dependent kinase 2 associated protein 1)
- CSNK2A2 (casein kinase 2 alpha 2)
- TCAIM (T cell activation inhibitor, mitochondrial)
- GTPBP4 (GTP binding protein 4)
- SLC25A25 (solute carrier family 25 member 25)
- PGM3 (phosphoglucomutase 3)
- TIMM29 (translocase of inner mitochondrial membrane 29)
- COPA (coat protein complex I subunit alpha)
- CYFIP1 (cytoplasmic FMR1 interacting protein 1)
- SEMA3C (semaphorin 3C)
- AP1S2 (adaptor related protein complex 1 subunit sigma 2)
- BOLA1 (bolA family member 1)
- PORCN (porcupine O-acyltransferase)
- DHRS2 (dehydrogenase/reductase 2)
- FRMD6 (FERM domain containing 6)
- GTF3C6 (general transcription factor IIIC subunit 6)
- SUMO2 (small ubiquitin like modifier 2)
- NOTCH2NLC (notch 2 N-terminal like C)
- ZFYVE21 (zinc finger FYVE-type containing 21)
- CHKA (choline kinase alpha)
- STAT1 (signal transducer and activator of transcription 1)
- KBTBD2 (kelch repeat and BTB domain containing 2)
- BOLA3 (bolA family member 3)
- B4GALT4 (beta-1,4-galactosyltransferase 4)
- TMEM87B (transmembrane protein 87B)
- AKIP1 (A-kinase interacting protein 1)
- C5orf24 (chromosome 5 open reading frame 24)
- DNAAF2 (dynein axonemal assembly factor 2)
- POGK (pogo transposable element derived with KRAB domain)
- CNOT6 (CCR4-NOT transcription complex subunit 6)
- RINT1 (RAD50 interactor 1)
- ERCC8 (ERCC excision repair 8, CSA ubiquitin ligase complex subunit)
- LRFN1 (leucine rich repeat and fibronectin type III domain containing 1)
- PREX1 (phosphatidylinositol-3,4,5-trisphosphate dependent Rac exchange factor 1)
- INCENP (inner centromere protein)
- TMEM51 (transmembrane protein 51)
- RXRA (retinoid X receptor alpha)
- NBDY (negative regulator of P-body association)
- CEP78 (centrosomal protein 78)
- XYLB (xylulokinase)
- CCDC14 (coiled-coil domain containing 14)
- GID8 (GID complex subunit 8 homolog)
- VPS35 (VPS35 retromer complex component)
- SAPCD2 (suppressor APC domain containing 2)
- UBAP2 (ubiquitin associated protein 2)
- SMCR8 (SMCR8-C9orf72 complex subunit)
- ORC4 (origin recognition complex subunit 4)
- IPO5 (importin 5)
- XPNPEP1 (X-prolyl aminopeptidase 1)
- RAB2A (RAB2A, member RAS oncogene family)
- ERH (ERH mRNA splicing and mitosis factor)
- PCGF3 (polycomb group ring finger 3)
- PPP1R11 (protein phosphatase 1 regulatory inhibitor subunit 11)
- UBE2J1 (ubiquitin conjugating enzyme E2 J1)
- RPS6 (ribosomal protein S6)
- RTL8C (retrotransposon Gag like 8C)
- KIF3C (kinesin family member 3C)
- NFKBIE (NFKB inhibitor epsilon)
- PGK1 (phosphoglycerate kinase 1)
- CLPX (caseinolytic mitochondrial matrix peptidase chaperone subunit X)
- CNDP2 (carnosine dipeptidase 2)
- GNAI3 (G protein subunit alpha i3)
- THYN1 (thymocyte nuclear protein 1)
- SF1 (splicing factor 1)
- DCBLD2 (discoidin, CUB and LCCL domain containing 2)
- ANKLE2 (ankyrin repeat and LEM domain containing 2)
- WDR77 (WD repeat domain 77)
- LMAN2L (lectin, mannose binding 2 like)
- NUMA1 (nuclear mitotic apparatus protein 1)
- MARCKSL1 (MARCKS like 1)
- IRF2BP2 (interferon regulatory factor 2 binding protein 2)
- MAMDC4 (MAM domain containing 4)
- PXMP2 (peroxisomal membrane protein 2)
- PHYKPL (5-phosphohydroxy-L-lysine phospho-lyase)
- CEP192 (centrosomal protein 192)
- EIF4G2 (eukaryotic translation initiation factor 4 gamma 2)
- LGALS3 (galectin 3)
- PLA2G12A (phospholipase A2 group XIIA)
- XPOT (exportin for tRNA)
- AKR1B10 (aldo-keto reductase family 1 member B10)
- EID2 (EP300 interacting inhibitor of differentiation 2)
- DDX46 (DEAD-box helicase 46)
- PKP2 (plakophilin 2)
- CAMK4 (calcium/calmodulin dependent protein kinase IV)
- ARPC2 (actin related protein 2/3 complex subunit 2)
- SETD3 (SET domain containing 3, actin N3(tau)-histidine methyltransferase)

Link: https://pubchem.ncbi.nlm.nih.gov/compound/54678486
